CPC014 A375 6H-m9948-10.0
Homo sapiens, Enrichr library LINCS L1000 Chem Pert

Set type: genes differentially expressed after treatment with a drug or compound
Resource: https://clue.io/

Up-regulated or higher (46):
AFF3, AGL, AHNAK, AHSA1, APBA1, ARHGAP28, ARSD, ASIC2, ASMT, ATG9A, ATP2A3, ATRAID, ATXN10, AURKA, B3GALT2, BAHD1, BATF, BCL6, BMP10, BMP7, C1orf35, CACYBP, CCHCR1, CCL18, CIB2,
CLDN15, COLGALT2, CORIN, CREB3L1, CREBL2, CTBP2, CYP51A1, DHDDS, DSG2, EPS8L1, FGA, FOSL1, GGCX, GOSR1, HOMER2, LTBP4, PLEKHH3, PPIL2, RASGRF1, STUM, TCERG1

Down-regulated or lower (52):
DDR1, CMPK1, RPA1, ADGRV1, RREB1, WNT7A, SOX11, ZNHIT2, ZNF783, REEP4, PWP1, LINC00339, MELK, WSB2, ZNF862, ADAM11, ABCC8, FASTKD1, MTMR7, GYG2, AKAP13, OGT, AMDHD2, ZNHIT6, PTK2B,
PPP1R14B, TP53BP2, H2BC8, PKLR, TGM2, DNAJC9, NPEPL1, RBKS, USP22, RPL18, AGPAT3, DNMT1, ZNHIT3, AGPAT4, CFLAR, CARMIL1, ABCC6, CENPN, CPNE3, FEV, ZNF787, ADH5, KCNJ1, ANK2, CFAP68,
ZNF79, CTNNAL1
